Gene list: FSP27_KO_GDS3768_514_mouse_White adipose tissue (WAT)
Species: Mus musculus (genes given as human orthologs)
Database: Harmonizome dataset GEO Signatures of Differentially Expressed Genes for Gene Perturbations
Study: GDS3768
Link: http://www.ncbi.nlm.nih.gov/geo/query/acc.cgi?acc=GDS3768
Set type: gene perturbation
Association: gene-gene associations by differential expression of gene A following perturbation of gene B
Measurement: gene expression by microarray

Increased expression (240):
A2M, ADARB2, ADH4, ADTRP, AHCY, AHRR, AICDA, AKR1A1, AKR1B1, ALOX15B, AMH, ANK3, ANKRA2, AP3B1, APBA2, APOC4, AREG, ARFIP2, ARR3, ASB10, ASB14, ASB5, ATF4, ATF5, ATF7IP,
ATG4B, ATP8A1, ATXN1, ATXN7L1, B4GALNT1, BAZ2B, BCDIN3D, BUD13, BZW1, C5, CA1, CACNA1S, CACNG1, CAMTA2, CARM1, CCL22, CCR7, CD300C, CD3E, CD3G, CDC27, CDCP1, CDH6, CELF2, CES4A,
CHCHD10, CHRM3, CHST11, CHTF18, CIDEA, CLDN8, CNMD, CNNM1, CNOT7, CNTNAP1, CPNE1, CRTC3, CRYGB, CRYGD, CSN2, CTLA4, CXADR, D2HGDH, DEPDC7, DLGAP5, DPYSL2, DUSP15, DXO, ELANE, ELAVL1,
ELL, ELOVL3, EPHA3, ERCC6L, F12, FAM50A, FERD3L, FIBIN, FRZB, GALC, GAPDHS, GDPD2, GEMIN2, GHR, GLDC, GLI3, GON4L, GSC, GZMM, H2BC17, HAO2, HAS1, HCN1, HEBP1, HIVEP2,
HOXB2, HOXD11, HSP90AA1, HTR3B, IFT70B, IGDCC4, IL1RN, ITPKA, KIAA1191, KRI1, LACTB2, LAT, LFNG, LIPF, LTB4R2, LY6G6C, MAP3K14, MAP3K5, MCFD2, MEPE, MGAT4C, MICAL2, MIXL1, MKRN3, MNS1,
MORC1, MTDH, MTHFD1, MTPN, MYL10, MYNN, NAA15, NANOG, NAP1L5, NAPG, NARS1, NKX2-2, NLRP3, NOCT, NOL12, NR6A1, NUP37, NUP98, OBP2B, OLR1, OPN4, OR13J1, OTOF, PAICS, PCDHB7,
PDK4, PDPK1, PHACTR2, PIGB, PLCL2, PNLIPRP1, POLR2D, POLR2H, PON1, PPARA, PPFIBP2, PPP2R2B, PPP3CB, PPT2, PRELID1, PREP, PROSER2, PROZ, PRP4K, RAB24, RAG2, RASIP1, RAVER1, RBFOX1, RBPMS,
RGS1, RGS20, RHOQ, RNF114, RNF17, RNF207, RPAP2, RPL12, RPL7A, RPS15, SARAF, SCN3A, SDS, SEMA3C, SEMA5A, SERPINA5, SFT2D2, SHCBP1, SIAH1, SIAH2, SLC15A1, SLC5A1, SLC60A2, SLC6A14, SLC9B1,
SLITRK1, SMIM19, SNX22, SNX3, SPATS2, SRRM4, STMN4, STX19, SYN2, SYNPR, SYT9, TANK, TAS1R3, TBR1, TBX4, TDP2, TEX15, TLR9, TMEM109, TNF, TNFSF10, TOR1AIP2, TP63, TPD52L3, TRABD,
TRRAP, TTC36, TTR, TULP1, TYRO3, UBXN8, USP13, WARS1, WDR81, YPEL5, YTHDF1, ZC3H14, ZFP42, ZMYM4, ZXDC

Decreased expression (238):
ABCC8, ABCG1, ABLIM1, ACHE, ACP2, ADAM18, ADGRA2, ADGRA3, ADH5, AGXT, AKR1C4, ANG, ANKRD26, ANKZF1, ANO1, ANXA7, AP3D1, ASS1, ATF3, ATP5MF-PTCD1, AURKB, B3GNT9, BATF3, BCL9L, BHLHE23,
C2, CACNA1C, CACNG3, CAPS2, CAPZA1, CARMIL1, CCL13, CCNB2, CD2, CD276, CDH15, CDH9, CDKN2B, CFP, CHI3L1, CLIC4, COL14A1, CPA2, CPZ, CRIPTO, CROCC, CYB5A, DBNDD1, DGCR8, DLX2,
DNAH5, DPYS, DYNLT5, E2F3, EEF1E1, EFEMP1, EGLN1, EIF2D, ELMO2, EML3, EML6, EMP1, EPB41L5, EPCAM, ESR1, FGF2, FNDC3A, FOXO1, FTL, FXYD6, GAB2, GAB3, GATA5, GDAP1L1, GGCX,
GINS4, GJC1, GLIPR2, GPRC5B, GRHL1, GTF2F1, GTPBP6, H3C1, HAL, HCLS1, HELLS, HLA-E, HOXB5, HOXB6, HS3ST3B1, HSPB7, HTRA2, IL12B, IL17RD, IL1R1, ILDR1, INPP5E, ITPK1, ITPRID2, KAT2B,
KCNJ15, KIF12, LEFTY1, LGALS12, LHX8, LOC81691, LRRC1, MAP2K3, MAP2K6, MBD4, MCF2, MCUB, MEST, MGAT1, MMP12, MOB2, MOV10, MS4A2, MTG2, MTMR9, MYC, MYLIP, MYOF, MYPOP, NAP1L3,
NCF1, NDP, NEDD1, NGDN, NKX2-6, NOVA1, NSA2, NTN4, NUDT16, NUP43, OPTC, OSR1, OXTR, P2RY6, PCDHA11, PDK3, PIP4K2B, PLA2G2C, PLA2G7, POU1F1, PPP1R18, PRKG1, PROC, PRR14, PRTN3,
PSMD11, PSPC1, PSTPIP1, PTGFRN, PTGS1, PTK6, PTPN14, RAB22A, RAD9B, RASA1, RASAL3, RASSF7, RBM4, RBM6, RCE1, RHBDD1, RIMOC1, RLF, RNASE2, RNF181, RPGR, RSPH1, RTL6, RUSC1, SCEL,
SCIN, SCN9A, SEL1L3, SEPTIN10, SFRP5, SGCB, SH2B3, SLC12A3, SLC15A3, SLC41A2, SLC44A4, SLC5A5, SMARCC1, SNRPB, SPINK1, SPP1, SSPN, SSTR4, STAC, STRA6, SUGP2, SULT1E1, SYCP1, SYNPO2, SYTL2,
TAF1C, TAOK1, TEAD2, TESC, TFAP2A, TFAP4, THBS1, TIMP4, TLL1, TMEM116, TMEM62, TMEM80, TMEM9, TMEM9B, TNFSF13B, TOR3A, TOX4, TRIM6-TRIM34, TSPAN14, TSPYL4, UBE2L6, UBE2R2, UBR5, USP47, VIRMA,
VNN1, VSTM2B, WDR48, WWOX, YIPF3, ZBTB37, ZNF146, ZNF148, ZNF287, ZNF566, ZNF689, ZP2, ZWILCH
